Organism: Homo sapiens
Source: CM4AI KOLF21J CRISPRi Gene Perturbation Atlas, Harmonizome

Up-regulated genes (74):
- DTX1 (deltex E3 ubiquitin ligase 1)
- PITPNC1 (phosphatidylinositol transfer protein cytoplasmic 1)
- REV1 (REV1 DNA directed polymerase)
- NRXN3 (neurexin 3)
- PPM1E (protein phosphatase, Mg2+/Mn2+ dependent 1E)
- TDRD5 (tudor domain containing 5)
- STRIP2 (striatin interacting protein 2)
- DPF1 (double PHD fingers 1)
- ADCY2 (adenylate cyclase 2)
- TFCP2 (transcription factor CP2)
- TGFB2 (transforming growth factor beta 2)
- HIP1R (huntingtin interacting protein 1 related)
- PGM2 (phosphoglucomutase 2)
- IL1RAPL2 (interleukin 1 receptor accessory protein like 2)
- TYW1B (tRNA-yW synthesizing protein 1 homolog B)
- GRM5 (glutamate metabotropic receptor 5)
- GPR18 (G protein-coupled receptor 18)
- WDR88 (WD repeat domain 88)
- GRAMD1C (GRAM domain containing 1C)
- LMTK3 (lemur tail kinase 3)
- FRMPD3 (FERM and PDZ domain containing 3)
- CPPED1 (calcineurin like phosphoesterase domain containing 1)
- ZC3H12A (zinc finger CCCH-type containing 12A)
- KLC3 (kinesin light chain 3)
- CACNA1H (calcium voltage-gated channel subunit alpha1 H)
- ACSBG1 (acyl-CoA synthetase bubblegum family member 1)
- B4GALNT4 (beta-1,4-N-acetyl-galactosaminyltransferase 4)
- ITGA5 (integrin subunit alpha 5)
- STEAP2 (STEAP2 metalloreductase)
- MMP23B (matrix metallopeptidase 23B)
- USF1 (upstream transcription factor 1)
- SLC67A1 (solute carrier family 67 member 1)
- ANKRD23 (ankyrin repeat domain 23)
- UNC80 (unc-80 subunit of NALCN channel complex)
- IL20RB (interleukin 20 receptor subunit beta)
- ADAMTSL1 (ADAMTS like 1)
- ZNF460 (zinc finger protein 460)
- ZNF772 (zinc finger protein 772)
- B3GALT1 (beta-1,3-galactosyltransferase 1)
- INSYN2B (inhibitory synaptic factor family member 2B)
- RAB3A (RAB3A, member RAS oncogene family)
- NEURL1 (neuralized E3 ubiquitin protein ligase 1)
- CA4 (carbonic anhydrase 4)
- ZNF610 (zinc finger protein 610)
- GRAMD2A (GRAM domain containing 2A)
- DYRK3 (dual specificity tyrosine phosphorylation regulated kinase 3)
- STARD5 (StAR related lipid transfer domain containing 5)
- EME2 (essential meiotic structure-specific endonuclease subunit 2)
- EI24 (EI24 autophagy associated transmembrane protein)
- GSPT2 (G1 to S phase transition 2)
- ZNF614 (zinc finger protein 614)
- MRGPRF (MAS related GPR family member F)
- INTS10 (integrator complex subunit 10)
- HEXA (hexosaminidase subunit alpha)
- FIP1L1 (factor interacting with PAPOLA and CPSF1)
- DPYD (dihydropyrimidine dehydrogenase)
- GPKOW (G-patch domain and KOW motifs)
- INPP4B (inositol polyphosphate-4-phosphatase type II B)
- FTCD (formimidoyltransferase cyclodeaminase)
- CAPN12 (calpain 12)
- ATF7IP (activating transcription factor 7 interacting protein)
- DHRS1 (dehydrogenase/reductase 1)
- MT2A (metallothionein 2A)
- ZNF438 (zinc finger protein 438)
- TBKBP1 (TBK1 binding protein 1)
- FAM219A (family with sequence similarity 219 member A)
- ZNF77 (zinc finger protein 77)
- TMEM106A (transmembrane protein 106A)
- MAML2 (mastermind like transcriptional coactivator 2)
- PCDH10 (protocadherin 10)
- SLC44A4 (solute carrier family 44 member 4)
- ACAA1 (acetyl-CoA acyltransferase 1)
- PPP1R16A (protein phosphatase 1 regulatory subunit 16A)
- SPINK2 (serine peptidase inhibitor Kazal type 2)

Silenced gene: SNRNP27
